Gene list: MGS357 Human adult quad insulin resistant post hec v healthy GSE13070
Species: Homo sapiens
Database: Enrichr library SysMyo Muscle Gene Sets
Study: GSE13070
Set type: genes differentially expressed in disease samples or models against controls
Resource: http://sys-myo.rhcloud.com/

Up-regulated or higher (175):
RGMA, RRAD, NUFIP2, AMOTL2, FBXO34, DAG1, BAG3, ATF6, LATS2, ANK3, PHF13, SMARCD2, SLC7A6, LRP4, GAPVD1, POGK, PDPN, SCARB2, AHDC1, CIB2, AHCYL1, ZNF274, ZNF703, PLEKHF1, CHD7,
TNS1, G3BP2, RHOBTB2, FEZ2, USP54, KPNA2, ZNF189, RIOX1, CXXC5, EPM2AIP1, ZNF827, HNRNPAB, JDP2, SMTNL2, JOSD1, NUP98, KIAA0232, KBTBD6, ZFP36L1, G0S2, RANBP2, FOXO1, AFG3L1P, IP6K3, MDC1,
GOSR1, LCMT2, PPME1, FEM1C, SH3RF2, CACNB1, ATXN7L2, CNTFR, SERTAD1, DNAJC16, TXLNA, TM9SF3, GRB14, TNFRSF1A, MACROH2A2, GLRX, PIAS3, DUSP7, VCPKMT, CRY1, AZIN1, MYOD1, PTEN, ZBTB4, GATAD2A,
MLIP, EOGT, TSC22D2, RHOU, PPP1R10, AKIRIN1, DDX28, CORO1C, EIF1AD, HYCC2, CHST15, CRK, IL6R, OSBPL7, VCF1, ARID2, CCN5, FKBP5, TSC22D1, PIK3R1, PDGFA, NET1, ST3GAL1, MYO9A, KLF13,
SLC7A5, RNF145, CYB561D1, DCTN5, CKAP4, PPP1R3B, PDRG1, GAS6-AS1, PLEKHF2, SPATA2, ATOH8, OSBPL6, SH2D1B, CPEB2, HDAC4, H2AC6, HES1, TMT1B, INAFM2, ETS2, PPP1R1A, JUP, MRAS, SRSF3, NRG2,
SGPP1, YTHDF2, PHF23, PTPN14, LCAT, TFEB, TRIB1, INKA1, OLFM2, H2AJ, IRF2BPL, AMD1, CEBPA, ANP32B, CALM1, BCOR, SKIL, NACC2, ASS1, PLEKHH3, S100PBP, LMO7, RET, SEPHS2, TBCC,
CHST3, MAST3, SPEN, RUNDC1, PRKAG3, MAFG, POU2F1, ZFHX3, EYA4, BCL9L, C14orf180, HEXIM1, BRICD5, VAMP1, ZCCHC2, INKA2, KLF10, CTR9, DNAJB1, SLC16A10, ARFGAP2, ABCE1, ADO, SLC29A2, CDC42EP3
